Organism: Homo sapiens
Source: Harmonizome dataset LINCS L1000 CMAP Signatures of Differentially Expressed Genes for Small Molecules
Set type: small molecule perturbation
Association: gene-small molecule associations by differential expression of gene following small molecule perturbation
Measurement: gene expression by L1000 assay

Increased expression (364):
GMPR, ITGB5, SLC5A6, TNFRSF12A, SHMT2, GDE1, VEGFD, DNPH1, TOMM20, DSE, MXRA7, PSENEN, PRKCI, ASS1, FMO2, SYBU, CST3, CCN1, ALDOA, GPX3, MET, TF, TCFL5, SLC39A6, COXFA4,
RGS5, SLC39A8, PAWR, F12, TSPAN4, NMU, MT1E, ZBTB18, ANOS1, MT1F, IFI6, PDZK1, ICAM1, SULF1, RPS4Y1, SCUBE2, CARMIL1, CYBRD1, ZDHHC4, ADAMTS1, SSR4, LAMP1, LAMP3, RRAGD, GPM6A,
LY6E, MAGEA6, GLIPR1, GNS, TWIST1, HEXB, GCLC, GRN, PYCARD, FOLR1, PRAME, TGFBI, PECR, ANPEP, OAT, PRKAR2B, RRAD, KRT19, XAF1, SPCS1, FBLN1, SIK1, FBP1, GRB14, LAPTM4B,
FOS, PDK4, AHCY, PDGFRA, SYT1, NFIL3, BHLHE40, PIK3R1, SERPING1, CPM, APLP2, HERC6, TMEM14B, PRR7, SDC2, MXI1, BSCL2, CAV1, COG5, ALDH5A1, CCNA1, NUCB1, SELENOP, ATP6V0B, SERPINA1,
CDKN1B, RBM3, COL1A2, FAM162A, CXCL10, IL1R1, COXFA4L2, RETREG1, GFUS, TFF1, HLA-DPB1, MAFF, CLIC4, NDUFA1, CDH11, TPP1, RABGAP1L, ENO1, ITPR1, TGFB1, AMOTL2, CTSS, ENPP1, BHMT2, MCTP1,
TRAPPC6A, RHOB, P4HB, PF4, EPCAM, ARG2, WFDC2, BEX1, TMBIM6, BBLN, SRC, ISYNA1, IGFBP7, VARS1, GLUD1, FLNA, AKAP12, ALDH1A1, PDLIM5, CALD1, FOSB, SNX10, UCHL1, VTCN1, TSPAN6,
HMOX1, DNAJC6, SCARB2, APOLD1, NR1H2, PTPRC, DDOST, CKB, TGFA, PTGS1, CYP1B1, TBC1D9, CD4, SLC16A4, SCNN1A, ADIRF, SFRP4, CCL8, LOX, HLA-C, SLC6A8, RTN3, PECAM1, TNFSF10, CXCL2,
PROS1, DUSP14, ACP5, JAG1, HBEGF, CTTN, FHL1, TNFAIP3, PERP, BANK1, TBC1D9B, GATAD1, 1060P11.3, COL3A1, SERPINA5, TENT5A, GALNT12, LSP1, HPRT1, TPD52L1, PLAC8, CA12, HLA-DRA, PSPH, JUND,
PLK2, ID1, CFD, COL11A1, NR4A1, MLPH, DCLK1, H1-2, REG1A, TXNIP, RARRES2, CFI, CD47, AOX1, IFT57, CLEC4A, CPB1, PLD3, FZD6, ANXA1, METRN, STXBP1, RGS10, IFI27, FOSL2,
SCGB1A1, EIF5A, TIPARP, PRDX4, P4HTM, NR4A3, CTSB, HMGA1, CYP1A1, IDS, PSAP, MYCL, DUSP1, PALLD, TIMP3, EMP1, TXN, NDFIP1, SNHG32, RAI2, ATP5F1D, TMT1A, BTG2, ATF3, ABCC5,
GLUD2, CLU, SLC7A8, GBE1, ENPEP, ZNF331, GPR183, SERPINE1, CD302, EGFL6, PCOLCE2, TMSB15A, CXADR, OVGP1, ACKR3, NPDC1, CLDN3, GPX4, RHOQ, IFITM1, IFI30, ISG15, CNN1, MBP, MCFD2,
CRTAP, STC1, SHC1, SLC44A4, FRY, MAOA, RSAD2, MSMB, EPB41L3, NTRK2, HLA-DQA1, CCDC81, SERPINA3, AP3S1, ESR1, TMEM259, IFIT1, AMFR, DCTD, ADD3, MAGEA3, MAN2B2, CYP4B1, IFI44, HOXA10,
RPL31, ATP2C1, TSPAN3, TSPAN1, MYC, CDH6, EMP3, EGR1, CADM1, MARCHF1, SLC25A5, ENO2, NAPA, SEL1L3, IFI44L, ADH1B, PRPF4, TUSC3, LYN, AGR2, SCD5, CCN2, HLA-DPA1, LSM5, LRBA,
MAN2B1, GADD45B, BLNK, COLEC12, OLFM4, NME4, LAMP2, GNB5, UQCRQ, GATA3, AXL, SH3GLB2, AQP1, PGK1, CLGN, HBB, CBS, CPVL, NTS, FCER1G, HBE1, IGFBP2, CD9, ORM1, VEGFA,
CHMP1B, NR4A2, ALDH1A2, CXCL8, SORD, SPEN, BAG1, CTSC, GPNMB, DST, CSTA, SDF4, IGFBP3, CD74

Decreased expression (270):
ITPKB, ECD, SMAD1, TXLNA, TFAP2C, CCNG2, LY6D, ELF5, TGFBR2, MGP, SERPINB5, RASA1, MARCKSL1, SERPINF1, SRGN, TACC2, CD163, DEGS1, ALDH1A3, ABHD4, MRPL17, DCN, IGFBP5, IDI1, SLC16A3,
COL5A1, MAT2A, RNPS1, MELK, CRISP3, SLC24A3, LYPD3, DAG1, PLK1, HNRNPH1, MAP4K4, CALML5, MPRIP, DNM1L, MKNK2, IGHM, XPO7, CSTF1, USP22, DTX4, ATP1B1, FOXJ3, PPFIBP2, ABCF3, HMGB1,
NMI, PLCXD1, SLC7A1, SLC2A5, IDH3B, PDZRN3, PI3, PSMD11, MGLL, IL1R2, KYNU, LGALS4, SPRR1B, CDC20, SMC4, GOSR1, CRCT1, CHIT1, CENPA, RAE1, RPP38, ABCC3, IST1, S100A9, PCNA,
NES, KEAP1, TUBB4B, ARMCX6, MUC5B, UBE2I, CDCA4, DNAJB1, AURKA, HPGD, WASHC4, CAB39, AKR1B10, NOP56, CEACAM1, H2AX, TPX2, KRT15, CTSE, KANK2, KLK10, TUBA4A, MEIS1, SWAP70, SCGB2A1,
TM4SF1, RRP1B, KRT6B, CHORDC1, ALDH3A1, ST6GAL1, SLPI, CASD1, DYNC1LI2, USP7, CDC25A, EZH2, SASH1, CEACAM5, CDC25B, VPS28, CBR3, GULP1, GRAMD2B, UGT2B17, HSPA8, CEACAM6, ALDOB, PACSIN3, UBE3A,
POSTN, VCAN, PLAAT3, HP, UBE2C, GPX2, KIF20A, FCGBP, SFN, PLIN2, ATAD2, CTBP2, IGL, TMEM41B, TIMM9, FABP7, PAEP, WIPF1, RFC3, HSD17B2, VGLL4, GCH1, MTERF3, S100A7, RGS2,
NSFL1C, PKP1, MBNL1, PSMG1, CCNA2, PUF60, DSC2, IGLJ3, SPARCL1, KRT14, IGHD, NUP62, HEBP2, KIFBP, ENC1, ZNF185, MALL, NPTX2, CASP7, TMEM97, FA2H, S100A8, ACBD3, FOXO4, RFTN1,
FLRT2, CD14, SPRR1A, USP1, LMO2, CXCL14, CD164, AUTS2, IVNS1ABP, VSIG4, TOB1, SLC38A1, SPINK1, RBM34, CALM1, SEMA4C, DLGAP5, WDR82, SNX5, PCLAF, CDK1, STEAP1, PCDH9, CPE, CCND2,
TLE1, SLCO4A1, DUSP7, N4BP2L2, FERMT1, EIF5, IGKV1-5, WSB1, KPNA2, SCEL, ZMYM2, SUV39H1, EMP2, RIN2, CHI3L1, KRT6A, GINS1, CD44, LTF, MRPS2, C7, HNRNPL, ATF5, SPINK5, POU2AF1,
AHNAK2, CANT1, HSPA6, CX3CR1, NOL11, PTGDS, CXCL5, JCHAIN, SNRPB2, RTRAF, CPA3, DEFB1, CASP2, TSPYL5, TUBB2A, PTPRE, PIP4K2B, HOPX, CDA, KRT81, CDKN3, CSE1L, CD24, KLHDC2, POLE2,
CALML3, KLK6, PIK3C2B, SNAP25, HSPH1, MARCKS, PNP, COMP, NFIB, ZMIZ1, LUM, PEG10, HMGCS1, TRAPPC3, TCN1, CCNB2, CDK5RAP3, LDLR, SNRPB, SLC5A3

Set: BRD-K79090631_CGP-60474_PC3_24_h_0.04_um
